Gene list: Pitx2 KO mouse GSE50399 sample 3060
Species: Mus musculus
Database: Enrichr library Gene Perturbations from GEO
Study: GSE50399
Set type: genes differentially expressed after knockdown, knockout, mutation or overexpression of the named gene
Resource: http://www.ncbi.nlm.nih.gov/geo/

Up-regulated or higher (243):
Hspb7, Nudt3, Myh7, Gapdh, Ldha, Gm10335, Rpl7a, Ehd4, Etfa, Cisd1, Rack1, Uqcrh, Myl4, Acadvl, Kdg4, Flot1, Rpl38, Got1, Rplp2, Myh6, Apoe, Atp5mc2, Fhl2, Lpl, Gm10221,
Etfb, Rabac1, Tnni3, Pink1, Des, Rpl23, Pabpc4, Coq2, Phyh, Rpl10, LOC100044627, Uqcr10, Ppif, Naca, Ogdh, Hsp90ab1, Unc45b, Immp1l, Trim54, Atp6v0c, Fabp3, Vegfb, Fxyd1, Oaz1-ps, Rpl36al, Rpl36a,
Rps17, Bri3, Sqstm1, Tecr, Got2, Iscu, Itgb1bp2, Pkm, Hadha, Ckm, Ptgds, Pygm, Bag3, Pdha1, Rpl17-ps10, Ifitm3, Fau, Ank, Ly6a, Rps3a1, LOC630855, Herpud1, Pttg1, Rps16-ps2, LOC100048552,
Crip2, Asb2, Slc25a11, Ndufa3, Csrp3, Mybpc3, Obscn, Aurkaip1, Macrod1, E430024C06RIK, Atp5mc3, Eci1, Hspb1, Idh3g, Arhgdia, Rpl22l1, Depp1, Prdx3, Rpl21, Tcap, Rpl3, Rplp1, Rpl14-ps1, Prdx5, Atp5f1a,
Rps5, Myom1, Eif4a2, Eno3, Acadm, Nsfl1c, Rplp0, Fth1, Atp5po, Mapkapk2, Ndufs3, Atp5mf, Rpl27a, Rpl32, Cpt1b, Cox8b, Gm8225, Chchd2, Popdc2, Ldhb, Coxfa4, Vdac2, Myl3, Mpc1, S100a1,
Laptm4a, Ndufa7, Ndufs5, Ndufa11, Echs1, Myl1, Coq9, Atp5mj, Cox7a1, Rps29, Capns1, Rpl3l, Rpl23a, Ankrd1, Ap4s1, Eef1a2, Eef2, Atp5f1e, Rpl41, Tns1, Mcrip2, Higd2a, Cst3, Sln, Rpl28,
Atp5me, Ltbp4, Psma2, Ndufa6, H19, Rps15, Uqcrc1, Rps4x, Ppia, Psap, Gpx3, Nnt, Atp5f1b, Mt1, Idh2, Ndufb2, Ndufb9, Gabarap, Mgp, Gm10269, Hspb6, Eef1a1, Ech1, Rpl36, Pdk2,
Rpl19, Polr2m, Eif1, Gatd3a, Aldoa, Ctsd, Phpt1, Dynlrb1, Atp5pf, Ndufs1, Stard10, Uqcrb, Crip1, Rps27a, Vcp, Rps24, Rps2, Selenbp1, Lmod2, Slc2a4, Ndufa13, Rps19, Myl2, Dmpk, Uqcr11,
Atp5mc1, Rps7, Pdcd5, Eif3k, Rps10, Gm6402, Suclg1, Psmc4, Rhob, 1200016E24RIK, Ndufs2, Pfkm, Sdhc, Rpl18a, Map7d1, Rpl37a, Ca14, Sdhb, Nppa, Gm16374, Ndufa5, Myl7, Rpl4, Actc1, Pgam2,
Rpl8, Rps18-ps6, Gpx4, Fam174b, Ly6c1, Cox4i1, Tle5, Rps6-ps4, Rps15a, Drap1, Decr1, Atp5pd, Bsg, Smdt1, Aco2, Ndrg2, Gm12508

Down-regulated or lower (357):
Gng10, Etfrf1, Rpl13, Ndufb10, Rap1gap2, Ctnnb1, Ccn2, Tuba1b, Sem1, Mrpl39, Rab6a, Rheb, Ywhae, LOC100503721, Klhdc2, Scgb1a1, Idh3b, Ndufa1, Fgf1, Tuba4a, Mndal, Mgst1, Lamp2, Egr1, Mpc2,
Cct5, Septin7, Laptm4b, Dnajb9, Psma6, Smim15, Sod2, Osbpl8, Ube2g1, Dynlt3, Rps21, Gm5805, Gm16409, Mdh1, Ugp2, Aifm1, Rps11, Itpripl2, Csnk1a1, Fnta, Fstl1, Fhod3, Fam120a, Rp9, Cox5a,
Ndufaf4, Pah, Oxct1, Cfl1, Gm6788, Pacsin2, Tma7, Ivd, Akr1a1, Fam174a, Mettl9, LOC100045848, Mdh2, Map1lc3b, Eif3f, Txnip, Ndfip1, Cav1, Ryr2, Myom2, Cggbp1, Aplnr, Psmd6, Rps20, Itga6,
Tsc22d1, GM3601, Pfn2, Hacd1, Washc5, Vti1b, Prnp, Snx17, Mcur1, Cyb5a, Qrsl1, B230337E12Rik, Hagh, Gsto1, Prune2, Srp14, Rpl35a, Romo1, Asb15, Qdpr, Hadh, Rcan2, Rap1a, F2r, Hnrnpa2b1,
Dlat, Pkp2, Mlf1, Svil, Cdk2ap1, Tjp1, Dpt, Prpf19, Pdhb, Mff, 9530006C21Rik, Coa5, Sulf2, Ghr, Col4a1, Ran, Bola3, Sucla2, Msl3, Cavin2, Ndufb8, Hk2, Mitf, Gng5, Ndufc2,
Synj2bp, Emc3, Col1a2, Tspan13, LOC100504120, Cycs, Cep20, Akr1b1, Smad4, Ero1a, BC094435, Mknk2, H2bc4, Rtraf, Mcl1, Hmgn2-ps1, Chmp4b, Hnrnpk, Synpo2l, Clic4, Cyc1, Vcl, Prdx1, Bnip3, Ccng1,
Srl, Lum, Zfp960, Rapgef2, Tmem165, Hmgn1, Zcrb1, Rps13, Irs1, Clu, Fdx1, Jup, Mrpl51, Gm13363, Ppp2ca, Srp19, Hpf1, Cct2, Ndufb5, LOC100503055, Ndufa12, Gcsh, Rnf128, Marchf6, LOC100505088,
Rhoq, Epas1, Rpl35, 2700079J08Rik, Gm13430, Pttg1ip, Npm1, Rps8, Pgk1, Vdac3, Bud31, Mrfap1, Cd81, Cav2, Trdn, Ctnna1, Tmem109, Aggf1, Morf4l1, Tmed9, Slc25a3, Nrep, Slc30a9, Emc2, Grn,
Eif3e, Hspa5, Aldh6a1, Apobec2, Atp6v1d, Fundc2, Cstf2t, 1110002E22Rik, Atp5f1c, Dnaja2, Larp4b, Chordc1, Sumo1, Scp2, Gm3373, Eif4a1, Tuba1a, Scgb3a2, Ubc, Cct4, Btbd1, Fhl1, Dek, Lamtor1, Ptp4a2,
Dsp, Fkbp9, LOC100504949, Tomm20, Ciao2a, Ubb-ps, Nme2, Slc25a20, Slc25a46, Tgm2, Nae1, Cox7a2l, Morf4l2, Tpm4, Fkbp1a, Glrx5, Oaz1, Dstn, Taf9-ps, Mbnl1, Hsdl2, Vapa, Cox17, Ppib, Tmem126a,
Tbca, Matr3, Cnep1r1, Gja1, Slc25a5, Trim63, Gpam, Sacm1l, Ddx17, Zfp36l1, Ppp1r3c, Pptc7, Anapc13, Lamtor3, Cfh, Art3, Dpysl2, Rpl14, Eif5a, Pip4p2, Ndufb6, Gm7536, Ddx5, Ppm1b, Ndrg4,
Slc38a2, Acyp2, Acat1, Bpifa1, Ca3, Idh1, Adh5, Hbb-b1, Fkbp3, Rps28, Ubald2, Fh1, Ckmt2, Abca8a, Retreg1, Gm10268, Tmx1, Ptgr3, Rbm20, Gmnn, Bltp2, Fndc3b, Gm9790, Lmod3, Psmb4,
Acta1, Rpl39-ps1, Ackr3, Efhd2, Ppp1r14c, Vldlr, Cct6a, Myl12a, Ogn, Hba-a2, Nexn, Psma5, Paip2, Aqp1, Thoc7, Rab7, Lamtor5, Selenop, GM20309, Prkaca, Gm19579, Hcfc1r1, Cox6a1, Calr, Hrc,
Pkia, Gm12191, Atp5mk, Ndufb11, B230214O09Rik, Lgalsl, Vbp1, Pam16, Grsf1, Timm23, Ppp1cc, Ppp1cb, Hnrnpa0, Lyz1, Ndufv2, Gm3150, Atp6ap2, Hint1, Hsd17b4, Cox20, Adam9, Ptpn3, GM19420, Psmd14, Slc16a1,
Ctbp1, Col3a1, Ivns1abp, Perp, Hnrnpa3, Rbbp7, Morf4l1-ps1
